Organism: Homo sapiens
Source: Enrichr library LINCS L1000 Chem Pert
Set type: genes differentially expressed after treatment with a drug or compound
Resource: https://clue.io/

Up-regulated or higher (78):
AAGAB ABCA3 ABCA4 ACTG1 ADCY2 ADCY9 ADGRE5 ADH5 ALG12 ALG8 ARIH2 ASMTL ASRGL1 ATP2B1 BIRC3 C1orf35 C2CD5 C5 CALY CCL17 CCL25 CCR9 CDH3 CHRDL1 CNMD
CNOT6 COIL COPS7B COPS8 CPN2 CSF2RA CTF1 CYP2W1 DAPK1 DICER1 DLEC1 DPT EFCAB11 EHMT1 EPAS1 ERAL1 FAM149B1 FAM153A G3BP1 GGCX GRB7 HCG26 HEG1 HLA-DRA HLF
HSD17B11 HTR2C HTR3A HTRA1 ICA1 IGFBP1 IGHM IKZF1 INF2 ING1 KCNMA1 LGR5 MNAT1 NAXD NMT1 NPM1 NR0B2 NSUN6 PPP1CA PROM1 PTK2B PTPRC RAP1GAP RTN3 SIRT3
TBC1D1 TMEM156 ZNF329

Down-regulated or lower (35):
ABHD2, ABHD6, ACO2, APBB2, APLNR, ARHGAP25, ARL6IP4, ATXN7L1, BABAM2, BLOC1S1, CALM1, CAPNS1, CCDC81, CD86, CNNM3, DUSP7, DYRK1B, ELOVL6, FPGS, GBE1, GCAT, GOLPH3, HESX1, KCNF1, LHCGR,
LRPAP1, MOK, NPC1, PAPPA2, PSMD9, RAB11FIP2, RRP1B, TSPAN3, ZNF783, ZNHIT2

Set: CPC019 HA1E 6H-BRD-K06405410-10.0
